Organism: Mus musculus
Source: Enrichr library SysMyo Muscle Gene Sets
Set type: genes differentially expressed in disease samples or models against controls
Resource: http://sys-myo.rhcloud.com/

Up-regulated or higher (115):
Fgd5 Slc35d2 Add3 Kctd11 Vldlr Gulp1 Casp4 Rassf2 Prickle2 Pi15 Galnt12 Il10rb Tspan9 Ecm2 Sdc2 Ntm Hspa12b Gpc4 Creb3 Zfp449 Gng8 Ndnf Mr1 Lsamp Rab30
Tenm2 Anpep Clec3b Zfyve28 Medag Gm43737 Ahnak2 Plekha2 Sec22b AW112010 Hrct1 Fzd8 Ramp3 Emx2 Matn2 Tmtc2 Gstm1 Efnb3 Olfml3 Nalf1 Agmo Ptgir Rspo3 Mia3 Tmem198b
Cttnbp2 Plekha6 Itgb3 Fmo1 Angpt1 Tspyl5 Tcta Leprot Lifr Erbb2 P2ry14 Clec1a AI661453 Erlec1 Ca11 Pcdh20 Cmya5 Trerf1 Thsd1 Klf14 Plxnc1 Shisa3 Gm266 Serpinb6c Socs5
Tm7sf3 Dse Pgm2 Saa1 Cldn1 Rapgef3 Fbln2 Plcl1 Ptger4 Ldb2 Cd34 Nkain4 Lrrn4cl Trib2 Serpinb9 Nagk Glt8d2 Vangl1 Calcrl Fzd2 Slc40a1 Radil Cxcl14 Calhm2 Rnf182
Lgi4 1500009L16Rik Engase Fzd7 Yif1a Rarres2 Pkdcc Steap3 Slc22a15 Pabpc4l Mageh1 Rab33b Ror2 Dapk1 Gprc5b

Gene list: MGS811 Murine age1wk hindlimb PICs cells v satellite cells GSE40523
Study: GSE40523
